# LJP005 HCC515 24H-SB590885-10

Organism: Homo sapiens
Source: Enrichr library LINCS L1000 Chem Pert
Set type: genes differentially expressed after treatment with a drug or compound
Resource: https://clue.io/

Up-regulated or higher (67):
ALCAM, ALDOC, BEX1, CD24, CD44, CD55, CEACAM6, CLDND1, CRABP2, CSTB, CYP51A1, DHCR24, DHCR7, DNAJC6, EBP, EPHX1, F5, FDFT1, FDPS, FGF13, FKBP1B, FXYD3, GSTA4, HMGCR, HMGCS1,
HMOX1, IDI1, IFI27, INSIG1, IRF6, ISG15, KRT19, LAMP3, LDLR, LSS, MAOA, MSMO1, MTSS1, MX1, NEBL, NEU1, NQO1, NSDHL, PENK, RAP1GAP, RGCC, RHOB, RPS4Y1, S100A14, SAT1,
SCD, SCGB2A2, SCNN1A, SDC4, SERPINA3, SFTPC, SFTPD, SQLE, STIMATE, SYT1, TACSTD2, TIPARP, TMEM204, TPD52L1, TRIB3, TSC22D3, VAT1

Down-regulated or lower (23):
- ASS1 (argininosuccinate synthase 1)
- CDKN2C (cyclin dependent kinase inhibitor 2C)
- CHEK2 (checkpoint kinase 2)
- COL3A1 (collagen type III alpha 1 chain)
- CPS1 (carbamoyl-phosphate synthase 1)
- CXCL14 (C-X-C motif chemokine ligand 14)
- DLGAP5 (DLG associated protein 5)
- DMD (dystrophin)
- EAPP (E2F associated phosphoprotein)
- FKBP14 (FKBP prolyl isomerase 14)
- GBP1 (guanylate binding protein 1)
- HLA-DQB1 (major histocompatibility complex, class II, DQ beta 1)
- IFRD2 (interferon related developmental regulator 2)
- IGFBP3 (insulin like growth factor binding protein 3)
- INAVA (innate immunity activator)
- ITM2A (integral membrane protein 2A)
- MAGEA3 (MAGE family member A3)
- MAGEA6 (MAGE family member A6)
- MARCKS (myristoylated alanine rich protein kinase C substrate)
- SLC35F2 (solute carrier family 35 member F2)
- SLC37A4 (solute carrier family 37 member 4)
- TOP2A (DNA topoisomerase II alpha)
- YBX3 (Y-box binding protein 3)
